Gene list: BF-69-DX62_0.1uM
Species: Homo sapiens
Database: Harmonizome dataset NIBR DRUG-seq U2OS MoA Box Gene Expression Profiles
Description: Dose=0.1uM, Nibr-1282, Chemokine CCR5 Antagonists targeting CCR5 (Novartis, 10278617)
Link: https://pubchem.ncbi.nlm.nih.gov/compound/10278617
Set type: drug perturbation
Association: gene-drug perturbation associations by differential expression of gene following drug perturbation
Measurement: gene expression by RNA-seq

Increased expression (13):
RPS21, RPS29, RPLP1, ATP5F1E, RPL38, ROMO1, RPL37, UQCR11, TMSB10, FAU, POLR2L, RPS27, ATOX1

Decreased expression (9):
- ATP6V0C (ATPase H+ transporting V0 subunit c)
- RBPJ (recombination signal binding protein for immunoglobulin kappa J region)
- ZSCAN9 (zinc finger and SCAN domain containing 9)
- FHL2 (four and a half LIM domains 2)
- PABPC4 (poly(A) binding protein cytoplasmic 4)
- UBALD1 (UBA like domain containing 1)
- SMG1 (SMG1 nonsense mediated mRNA decay associated PI3K related kinase)
- PTPN1 (protein tyrosine phosphatase non-receptor type 1)
- SERPINE2 (serpin family E member 2)
